Droperidol-94 mg/kg in CMC-Rat-Heart-3d
Rattus norvegicus, Enrichr library DrugMatrix

Set type: genes differentially expressed in rat or human cells and tissues after a compound
Resource: https://ntp.niehs.nih.gov/drugmatrix/

Up-regulated or higher (304):
Abcc1, Abcf1, Acadl, Acat1, Acss2, Acta1, Adora3, Adprhl1, Adra1b, Ahdc1, Aifm1, Akap17a, Akr1a1, Alpk3, Anapc2, Ankrd9, Anp32a, Anxa5, Apoo, Aqp7, Araf, Arhgap21, Arhgap44, Arl1, Asic3,
Atp5f1a, Atp5mc1, Atp5mf, Atp5po, Bach1, Bag1, Bag3, Banf1, Bap1, Bckdk, Bhlhe41, Bnip1, Bola1, Bsg, Btbd2, C1h11orf58, C1h19orf81, C20h6orf136, Capg, Capn15, Cbx6, Ccnd2, Cd63, Cdh13, Chchd3,
Chkb, Chst10, Cidea, Cisd3, Ckm, Clic5, Clpp, Copz1, Coq10a, Coq7, Cox10, Cox17, Cox18, Cox6a2, Cox8b, Cpt1b, Cpt2, Crat, Cryab, Crym, Csde1, Csrp3, Cxxc5, Ddx1, Decr1,
Dhrs11, Dhrs7c, Dlc1, Dnajb9, Dram2, Dsp, Eci3, Eef2, Ehd4, Eif2s1, Eif3g, Eif3h, Eif5, Esd, Etfb, Fam111a, Fam120a, Fam162a, Fam98a, Fbxw5, Fh, Fhl1, Fmc1, Fth1, Furin,
Gadd45a, Galnt2, Gatad2b, Gbe1, Gda, Ghdc, Glod5, Grpel1, Gsk3b, Gstp1, Hccs, Hdac7, Hipk2, Hmga2, Hprt1, Hrg, Hspa5, Hspa8, Hspb6, Hspb7, Ibsp, Il11ra1, Inhbe, Ip6k1, Isg20l1,
Isyna1, Ivd, Jtb, Jup, Kcna2, Kdelr1, Klc1, Klc2, Klf9, Kmt2b, Kmt5a, Lama4, Lamp1, Ldb3, Ldhb, Lman1, Lmcd1, Lmod2, LOC100125365, Lrp1, Lrpprc, Lsp1, Lypla1, Lzts2, Man1c1,
Mcee, Med1, Mfge8, Mfn1, Mgat3, Mif, Mlycd, Mmp14, Mmp15, Mmp2, Mrpl18, Mrpl42, Mrpl45, Mrps18b, Mrps23, Mrps28, Mrps35, Mybpc3, Mylk3, Mypn, Naxe, Ndufa10l1, Ndufa3, Ndufa5, Ndufaf8,
Ndufb8, Ndufs7, Nf1, Ngdn, Nisch, Nlgn2, Nop53, Notch1, Npc2, Nsa2, Ntmt1, Obscn, Oxr1, Pabir1, Pcbp4, Pcca, Pccb, Pde4dip, Pdk1, Pdrg1, Pecr, Penk, Perp, Pfdn1, Pgap6,
Phldb1, Phospho1, Pitpnb, Pkp2, Plaat3, Plcg1, Plec, Plin3, Plpp3, Plxnb1, Pmpca, Pnpla2, Popdc2, Ppa1, Prdx2, Prph, Psmb3, Psmc1, Psmc2, Psmc4, Psmd11, Psmd13, Psmd2, Psmd3, Psme1,
Ptp4a3, Pts, Pttg1ip, Pxmp2, Qki, Retsat, Rexo2, RGD1561181, Rhoa, Rnaset2, Rnf166, Rpl10, Rpl29, Rpl32, Rpl39, Rps10, Rps11, Rps15, Rps17, Rps3a, Rps6, Rrad, Rtn4, S100a1, S100a4,
Samm50, Scn4a, Serping1, Sert1, Slc12a7, Slc25a4, Slc4a1ap, Slc6a8, Smad5, Smtn, Snx33, Son, Sparcl1, Spink8, Spop, Srrm2, Stmp1, Stt3b, Stx4, Swi5, Tacr1, Tatdn2, Tcea3, Tceal9, Tcf4,
Tln1, Tmed9, Tmem126a, Tmem82, Tnnt2, Tns1, Tpm1, Tpt1, Trak2, Trappc6a, Trim28, Trim72, Tsc22d1, Tsc22d4, Txlnb, Ubxn6, Ugp2, Uqcc2, Urgcp, Use1, Usf2, Usp2, Utp3, Wbp2, Ybx1,
Ypel3, Ywhag, Zbtb7a, Zfp219

Down-regulated or lower (295):
Abi3bp, Acadm, Acadvl, Acta2, Actn2, Adam15, Adamts1, Agl, Akr1c14, Alas1, Alas2, Aldh3a2, Aldh6a1, Ankmy2, Ankrd10, Ankrd13c, Anp32e, Anxa1, Ap1s2, Apln, Arf4, Arl6ip5, Armcx3, Atp1b1, Atp5f1c,
Atp5f1d, Atp5mc2, Atp5mc3, Atp6v1a, Baat, Bckdhb, Bmal1, Btbd1, Btf3, Bzw2, C17h6orf62-ps1, Calm2, Calm3, Canx, Casq2, Cav1, Cavin1, Cavin2, Cavin3, Ccdc80, Ccng1, Cd1d1, Cd36, Cd48, Cd74,
Cdc42, Cdc50a, Cfap20, Cfl1, Chpt1, Chtopl1, Cisd1, Cnn3, Col4a1, Col4a5, Col5a1, Col5a3, Col6a3, Cox14, Cox5a, Cox7a2l, Cs, Csrp1, Ctbp1, Ctnnal1, Ctsf, Cycs, Dab2ip, Dcn, Ddit4l,
Degs1, Dennd5a, Depp1, Dlat, Dnpep, Dstn, Dusp7, Dync1i2, Dynll1, Dyrk2, Ece1, Echs1, Eef1b2, Efr3a, Egln1, Egln3, Eln, Emc10, Enc1, Fbln5, Fermt2, Fhl2, Fitm1, Fkbp1a, Flna,
Fos, G0s2, G3bp2, Gask1b, Gclm, Gja1, Gnb1, Gpc1, Gpcpd1, Gspt1, Hadh, Hbs1l, Hibadh, Hmgn3, Hnrnpa1, Hnrnpk, Hnrnpm, Hspe1, Idh3a, Igfbp3, Igfbp5, Inpp5a, Irf7, Itga7, Itgb1,
Itm2c, Kcnk3, Kgd4, Pnp, Lage3, Lamtor1, Ldhal1, Lgals3bp, LOC120101643, LOC685548, LOC690109, Ltbp4, Lum, Macrod1, Mdh1, Mdh2, Mfap5, Mfn2, Mgp, Micos10, Mlip, Mpc1, Mrfap1, Mrps27, Mrps5,
Mrps7, Mtus1, Mxd4, Myadm, Myh11, Myl3, Nap1l4, Ndufb10, Ndufb11, Ndufb5, Ndufv2, Nedd4, Nexn, Nid2, Nipsnap1, Nme2, Nnt, Nomo1, Npm1, Nptxr, Nrep, Nudt21, P4hb, Pacc1, Pacsin2,
Paqr6, Pcbp1, Pcolce, Pdk2, Pdk4, Pfkm, Pgk1, Pgm2, Phb2, Pla2g5, Plat, Pln, Pmp22, Pmvk, Pnrc1, Pnrc2, Pole4, Polr2f, Postn, Ppfibp1, Ppp1r3c, Ppp2ca, Prc1, Prkar2a, Prr5l,
Psma4, Ptpn11, Pyroxd2, Rab11a, Rbbp7, Rbis, Rcan2, Rhoc, Rhot1, Rnasek, Rnf10, Rnpep, Rpl23, Rpl6, Rps20, Rps8, Rpsa, Rraga, Rtl8a, Rtn1, S100a16, Sccpdh, Scn7a, Scp2, Sdcbp,
Sdhb, Sdhd, Selenof, Selenop, Sesn1, Sh3bgr, Slc25a3, Slc2a4, Slc30a9, Slc38a2, Sln, Smim3, Snx3, Sod2, Sorbs1, Sorbs2, Sparc, Stmn1, Sub1, Suclg1, Dst, Sypl1, Tagln, Tagln2, Tfrc,
Thada, Timm17a, Timm23, Timm8a1, Tjp1, Tmcc2, Tmed2, Tmem14c, Tmem65, Tmod3, Tnni3k, Tpm2, Tpm4, Tppp3, Tprg1l, Trappc13, Trappc2, Tsen34, Tspan12, Tspan3, Ttn, Tuba1b, Tubb4b, Tubb5, Txn1,
Txnip, Uba2, Ube2b, Ube2z, Ubl3, Uhrf2, Uqcrc2, Uqcrh, Vdac2, Vdac3, Vegfa, Vim, Wdr13, Wls, Wsb2, Xirp1, Ybx3, Yipf5, Zfand6, Zfp36l1
